Gene set: AKR1C3
Species: Homo sapiens
Database: Harmonizome dataset LINCS L1000 CMAP CRISPR Knockout Consensus Signatures
Description: aldo-keto reductase family 1, member C3. This gene encodes a member of the aldo/keto reductase superfamily, which consists of more than 40 known enzymes and proteins. These enzymes catalyze the conversion of aldehydes and ketones to their corresponding alcohols by utilizing NADH and/or NADPH as cofactors. The enzymes display overlapping but distinct substrate specificity. This enzyme catalyzes the reduction of prostaglandin (PG) D2, PGH2 and phenanthrenequinone (PQ), and the oxidation of 9alpha,11beta-PGF2 to PGD2. It may play an important role in the pathogenesis of allergic diseases such as asthma, and may also have a role in controlling cell growth and/or differentiation. This gene shares high sequence identity with three other gene members and is clustered with those three genes at chromosome 10p15-p14. Three transcript variants encoding different isoforms have been found for this gene. [provided by RefSeq, Dec 2011] (NCBI Entrez Gene Database, 8644)
Link: https://ncbi.nlm.nih.gov/gene/8644
Set type: gene perturbation
Association: gene-gene associations by differential expression of gene A following perturbation of gene B
Measurement: gene expression by L1000 assay

Increased expression (249):
DNAJA3, AKR1C3, NUSAP1, ID1, CASP2, ID2, TMSB15A, SFRP1, SPINK1, GSTM3, FGFR3, PSAT1, TOB1, NMU, AKR1C1, SLC3A1, PTCH1, P4HB, ZBTB20, MYBL1, LEF1, KCNK3, LAMP5, HELLS, BICC1,
MSLN, MAGEA3, ERBB2, ITPR3, STK10, GUSBP3, JCHAIN, STT3A, PTGIS, ELN, CADM1, EPHX1, NFATC3, FASN, RABEP2, SLIT2, GTSE1, ACAD8, C7, ZNF652, LUC7L3, SHCBP1, SCD, TRIM2, COQ8A,
AKAP7, TSPAN7, PRDX2, MANSC1, ZFP36L1, RBM26, NAXD, CCNF, BEX1, SCGB1D2, PTP4A3, SRPX, NPTX2, HMGN3, IGFBP5, DDX21, HOXC6, CES1, ALDH3A1, GSTA1, SAR1A, PLXNB2, GGH, PRKDC, ADAT1,
HCRT, CHRDL1, ZW10, OLFM4, ARGLU1, LGR5, TGFBR3, CTBP2, DENND2D, SLC35E2B, PPP3CA, SLC26A2, FGFR1, RRM2, UPF3A, SCGB2A1, OIP5, FBLN1, ACSL1, NUP85, SRPRA, MELK, NINJ2, AKR1C2, CARS2,
CRIP1, SKIC2, NAAA, FOLR1, SLC2A4RG, UCHL1, ADD3, S100A6, ADCY1, SRSF11, TSC22D2, NCOA2, INPP4A, ADIPOQ, ZBTB18, PLA2G12A, HOXC10, SLC25A1, IMPA2, SDF4, ABCB6, COL4A3, ID4, IDH1, DEGS1,
CDC42BPB, MSANTD2, GAS1, CPS1, ANXA5, GUSB, TPD52L2, NUP43, VCAN, APLP2, MECOM, LAMC1, EHBP1L1, RPS6KA5, KIF20A, EIF2S3, ZDHHC11, TGOLN2, ZNF423, SEZ6L2, PBLD, USP33, CRIP2, ABHD17A, MGLL,
CTBP1, SOX17, CENPT, PPM1H, ITGA4, TUBGCP3, ITSN1, RXRA, LY6E, PLAAT3, CHEK1, CASP8, HNRNPU, NCAPG2, GUK1, ITIH5, SHC1, MAEA, DHCR24, FSTL1, SYT1, NEIL3, IGF1, IVD, CLGN,
TSPAN13, MYH11, NINL, PCMTD2, G0S2, TBL1XR1, PFKL, EXT1, LONP2, PIEZO1, IARS2, DES, TRIB3, EDRF1, SIDT2, TM9SF3, SNAP25, SPC25, CDC42EP3, EFR3A, EXPH5, THYN1, IL13RA2, ZWINT, SV2B,
FARP1, GAPDH, ST18, ADH1B, STK38, USP32P2, SFTPC, PRC1, CTSV, CAPZA1, VARS1, CUEDC1, TKTL1, FOXM1, CNNM3, FANCG, AMOTL2, OGDH, ADIRF, MFAP4, CDKN1C, TST, AOC3, IL11RA, ARL6IP1,
SORD, INTS1, CDR2L, TSPAN8, GSE1, COQ9, TRA2A, HNRNPA3, PGRMC2, NQO2, ORC1, SUN1, EIF4B, EIF3B, FXYD2, MKNK2, SEL1L3, FLNA, SLC38A2, CIRBP, ESPL1, LEPR, DMBT1, NSD2

Decreased expression (250):
CXCL8, RELB, CD44, CD9, CXCR4, GBP2, CXCL1, KRT15, CXCL13, GLUL, F2RL1, IFI27, TNFAIP3, IFIT1, MMP9, S100A10, FAR2, CXCL2, TFPI, LTF, TCTA, TMEM176B, PLAUR, CA12, TMEM176A,
ISG20, CRABP2, REEP5, HSPB1, CXCL10, RNF167, RFTN1, CCNB1IP1, INPP4B, HSPA1A, FCGBP, XIC, IKBKE, IFIH1, ALOX5AP, ARHGDIB, SPATS2L, CPA3, IFIT3, PHLDA1, LXN, LAPTM5, C1QB, HOPX, PDE4B,
SAT1, MMP10, ETHE1, SERPINA3, FABP5, CDKN1A, DNAJB9, TCIM, S100A14, VAMP8, PHLDA2, GBP1, CLDN7, MMP12, IL1B, HERC6, CEACAM1, MAFF, CD59, BCL3, IFI44L, RIPK2, CRABP1, ANXA1, BBOX1,
KLK10, SPRR3, ELL2, PEG3, CCL20, CD69, PI3, TRPS1, ATF3, S100A8, CTSB, SELE, IL1RN, GPNMB, GAB2, AKAP12, TAGLN2, CAMK2N1, LAMP3, IFIT2, EMP1, RAB13, ADAMDEC1, ACP5, UBE2L6,
KRT23, RTP4, ELMO1, C1QA, CX3CL1, IRF6, GNA13, FRMD4B, XAF1, RSAD2, LGALS9, GALNT1, DEPP1, CXCL3, FCER1G, F13A1, PLAU, ZNF91, CLIC5, OAS1, LCP1, MBOAT7, HSPA2, CXCL6, GLIPR1,
ANPEP, CD53, GATA3, OLFML2A, TNFSF10, SERPING1, ATOX1, CHI3L1, HSPH1, NFKB1, PMP2, ARHGEF6, STAP2, BTG3, PALLD, S100A9, RFC5, CLCA4, ISG15, CD27, LHFPL2, TMEM140, TPM4, OLFML2B, CLDN8,
TARP, EFNA1, FXYD3, CSTB, ZG16, PMAIP1, HEY1, IDS, VSIG4, GEM, ZBED2, TM6SF1, MT1G, MYO5A, BCL2A1, COBL, ANKRD28, DNM1L, TIMM9, DSC2, ARL6IP5, CD74, RIGI, GRAMD2B, ARMCX1,
BIRC3, CXCL11, DAZAP2, SST, AIM2, CEACAM7, CD14, LY96, HLA-DRB1, CXCL5, CAST, ABCG2, SOSTDC1, GPR88, ADAM28, RARRES1, SAMD9, CD163, IFI44, CCN2, CGRRF1, MREG, BPGM, ST6GALNAC2, DST,
CD177, TENM4, DOCK4, DCX, VAMP5, RGS10, SPEN, ENTPD1, DDX60, CSRP3, P4HA2, MT1F, OASL, C3AR1, DEFB4A, CITED1, CASP7, MT1HL1, TSPAN1, NEBL, AKAP9, TREM1, CCL4, HDAC9, ZNF586,
PHF11, MYO1C, ADPRM, VSNL1, C1orf54, GABRP, TIMP2, NINJ1, NCK1, BSPRY, HHEX, DDX11, CLTB, KRT14, ZNF277, CD3D, PADI2, ZNF395, IFITM1, MYB, SH3GLB1, NMB, TNFRSF12A, ITGAV, CORO1C
